# CPC019 PC3 6H-BRD-K31856043-10.0

Organism: Homo sapiens
Source: Enrichr library LINCS L1000 Chem Pert
Set type: genes differentially expressed after treatment with a drug or compound
Resource: https://clue.io/

Up-regulated or higher (31):
ADCY2 ADH5 AP1M2 ASRGL1 BCL10 BTF3P11 C5 CASKIN2 CCL25 CCR9 CDH3 CHKB CRTC3 CRY2 EPOR ERG HNRNPH2 HSD17B11 KBTBD11 LMO4 NALF2 NFATC3 NOS3 NOTCH1 NPHP4
PDE4DIP PTK2B SLC27A3 SMNDC1 SOX11 USP14

Down-regulated or lower (14):
- GSK3A (glycogen synthase kinase 3 alpha)
- ABHD6 (abhydrolase domain containing 6, acylglycerol lipase)
- DDX3X (DEAD-box helicase 3 X-linked)
- DNMBP (dynamin binding protein)
- KCNF1 (potassium voltage-gated channel modifier subfamily F member 1)
- MMP1 (matrix metallopeptidase 1)
- COPS8 (COP9 signalosome subunit 8)
- DDR1 (discoidin domain receptor tyrosine kinase 1)
- NPM1 (nucleophosmin 1)
- RECK (reversion inducing cysteine rich protein with kazal motifs)
- MAPKAPK2 (MAPK activated protein kinase 2)
- BAZ2A (bromodomain adjacent to zinc finger domain 2A)
- NPM3 (nucleophosmin/nucleoplasmin 3)
- FGA (fibrinogen alpha chain)
